Organism: Homo sapiens
Source: BioGRID ORCS
Library: Human CRISPR Library v.1.1 (CRISPRn, knockout, Cas9)
Format: Pool, negative selection
Genes scored: 17995
Analysis: BAGEL
Hit criterion: Score.1 (Bayes Factor) > 0.0
Study: Behan FM (2019), PMID 30971826

Hits (1491):
CDC27, CCT6A, BCL2L2-PABPN1, BANF1, AURKB, ATP6V1C1, ATP6V1A, ARIH1, ANAPC10, ANAPC1, AMY1B, ALG1L1P, ACTL6A, ABCE1, WDR33, VCP, UPF2, UBL5, UBA52, POLR1F, THOC2, SRP54, SNRPG, SNRPF, SNRPE,
SNRPD3, SNRPD1, SMU1, PRELID3B, SF3B5, SF3B3, SF3B6, SBDS, SARS1, SACM1L, RTF2, RPS8, RPS7, RPS28, RPS20, RPS19, RPS14, RPS12, RPL7, RPL38, RPL37A, RPL34, RPL32, RPL31, RPL3,
RPL21, RPL18A, RPL17, RPL15, RPL13, RPL12, RGPD6, RAN, PUF60, PSMD6, PSMB3, PSMB1, PSMA6, PSMA3, PRPF38A, PRPF31, PRELID1, PRAMEF6, POLR3B, POLR2L, POLR2B, POLD1, PMPCB, PLK1, PHB2,
PHB1, PAFAH1B1, ORC6, NSF, NPIPA5, NOP16, SNU13, NEDD8, NCBP2, NARS1, CIAO3, MAK16, MAD2L1, LSM5, LSM3, LCE1E, KIF11, IMP3, HSPA9, H2BC7, H2BC3, GTPBP4, GINS2, FAU, FAM86B1,
ERVW-1, ERH, EIF2B2, DYNC1I2, DTL, DDX56, DBR1, DARS1, CSE1L, COPS2, CLP1, CENPK, CDC7, SF3A3, RPLP1, YBX1, YARS1, RPL8, PRPF19, NOP58, KIF23, DTYMK, ACTR2, NUBP1, TUBGCP4,
RBM14, TSLIG1, TRMT112, SF1, QARS1, ATP6V0E1, EIF2B5, NSMCE2, CCT8, SF3B4, RPL13A, NUTF2, RPF2, RPS21, ISCU, XAB2, CDK7, GPN2, BIRC5, RAD51, TUBB, PCYT1A, RINT1, CCT3, RHEB,
CPSF3, ATP6V0D1, RPL30, PSMA2, POLR2K, ATP6V1B2, LUC7L3, SS18L2, DHDDS, PSMG4, RPL36, RPS15, ALG1, ESPL1, EIF3F, VPS28, NAA38, SSU72, WDR18, MED11, SRP19, ATP6V0C, PSMC3, POLR3A, PCBP1,
GPN1, RPS23, TRAPPC3, RPLP2, SRSF3, PPWD1, COPB2, SKIC8, SEH1L, RPAP1, CENPC, MED20, GGPS1, TBL3, UBE2I, CPSF2, PPP4C, RACGAP1, DNM2, CDC16, TOP3A, NMD3, SDAD1, XRCC6, TBC1D3F,
RACK1, PSMC6, SOD1, HMGCS1, RPS11, INTS11, RRM1, RUVBL2, PPAN, ARL2, KIF18A, NUP93, COPS8, GTF2A2, LONP1, COPS5, RPL22, MYH9, DDX54, DONSON, TAF6, HSPA8, RPL11, IGBP1, SMC4,
DYNLRB1, PRPF8, PSMB2, SNRPA1, ERCC3, DAD1, SEC61G, WDR75, SPC25, CCNK, RPS16, ZBTB35, LSM2, AP2M1, WDR77, ATP5PB, RPA3, GSPT1, NAPA, KRTAP5-10, H2AC14, CKAP5, RPL27A, PPIL2, RPS15A,
TONSL, WEE1, EEF2, RPL7L1, CARS1, EIF4A3, RPL36A, RPL19, SRSF2, TXNL4B, NAA15, RPL10A, RPA1, PPP1R8, TOP2A, EIF3A, INTS9, HNRNPL, TUBG1, U2AF1, SNRNP25, DDX47, SRSF7, COPB1, SUPT5H,
CDK1, UXT, SUPT6H, POLR2F, RPP38, SDE2, GMPPB, MCM7, KAT8, SART3, NUF2, EIF3B, HAUS3, RPS3, GINS1, TRNT1, CRNKL1, DDB1, PAM16, SEC13, UBTF, COPZ1, SAE1, CENPA, ATP6V1E1,
LSM4, TARS1, SPC24, GUK1, NRF1, SMG6, LAS1L, CAPZB, URB2, LSM7, BRF2, HSPE1, MCM2, PSMB4, RBM17, RRN3, PLK4, KPNB1, POLR2H, UFD1, HNRNPK, RPL6, PSMB5, RPS4X, EIF2S3,
COPS4, RPP21, RBMX, RPL23, NSL1, MDN1, YRDC, FARSB, AARS1, DKC1, LARS1, CENPM, ZPR1, RCC1, GTF2E1, RPL7A, NOP56, TICRR, PCBP2, EXOSC9, POLR2D, CDC23, DHX37, MYC, EEF1A1,
HAUS1, SLU7, MFAP1, USP39, RPSA, MED31, TRAPPC8, RRP1, NIP7, TBCD, SNAPC3, TIMM9, INTS4, POLR2C, SMC5, MCM5, DHFR, EFTUD2, CIAO2B, PSMA5, CDT1, EIF3I, GTF2B, EIF6, RBBP5,
CDC37, KARS1, NUP155, PPP2R3C, SMC6, PSMA1, GOLGA6A, PRMT1, DCTN6, KIN, SRSF1, POP5, NAA50, HJURP, ATP5F1A, CDK9, CTCF, NCBP1, ALDOA, RPL5, HEATR1, PES1, NVL, CENPN, TBCB,
ZNHIT2, PSMD12, TRIAP1, TCP1, EXOSC6, SAP30BP, GTF2E2, MED4, ACTR10, COPS6, CHCHD4, SNW1, SPCS3, RAD51C, TUBA1B, NSA2, POLR3C, GABPA, WDHD1, NUS1, RPS5, PPP1R12A, SPDL1, SNUPN, DHX15,
NAT10, CHMP2A, CENPW, NCAPG, NUP43, RMP64, SUPT16H, EIF3G, EFL1, NSMCE1, ECD, TAF1B, POLR3F, RBX1, SIN3A, TTC1, CFAP298, CDC20, SCFD1, ALG2, SF3B2, RCL1, GPHRA, PPP1R7, XRN2,
PSMA7, TTC27, RANGAP1, DMAP1, CHAF1B, RBBP4, PPIL4, RFC5, WDR12, KRR1, AQR, HYPK, TUT1, MARS1, NUP160, ARF4, DDOST, EIF1, SCD, CHMP7, TSG101, LYRM4, PPIA, COPA, DDA1,
CHEK1, PRC1, GET3, ERCC6-PGBD3, PRPF38B, VARS1, SRP68, PREB, HAUS6, NUP85, TYMS, RSL1D1, AP2S1, SNRPD2, RABGGTB, H2BC9, LTO1, EIF2B3, NDC1, NAPG, MED6, MAT2A, NIFK, CINP, RSL24D1,
U2AF2, PDCD11, KCMF1, TRMT5, PPA1, PPIAL4G, GPS1, COG8, MEPCE, PKN2, RPL18, GNL3, MAGOH, AFG3L2, TXNL4A, RPS9, RPL14, RNMT, FARSA, ETF1, CDC123, CCT2, RBM10, EPRS1, ABCB7,
MFN2, PGGT1B, MCM3AP, TOMM22, PWP2, GINS4, NUP205, CTDP1, NUDT21, RBBP6, UTP4, DDX10, IMP4, ELL, UTP20, POLR2A, RRP9, GGTLC2, PCID2, DDX18, ILF3, POLR1B, TARDBP, UTP25, RPA2,
LCE2A, MZT1, CHERP, AFG2A, DUT, UPF1, YKT6, GBF1, ISY1, ACTR6, PFDN2, PFDN5, SNF8, ATL2, IDH3A, NEDD1, SNRNP27, POLR2G, 729574, FDX2, PRPF4, RRP7A, TPT1, PKMYT1, RRS1,
ANKLE2, DUXA, SNRNP200, DDX59, UROD, PSMD14, DNAJA3, ALG11, MED27, TANGO6, ANAPC4, POM121C, NOL10, FIP1L1, DNAJA1, H2AC17, RRM2, MED28, PRAMEF5, POLR1C, H3-4, GRPEL1, RPS24, PSMB7, CHMP6,
SF3A2, RHOQ, MRPL34, BOP1, BYSL, BRIX1, POLE, YJU2, RRP12, UBE2M, UTP6, SPOUT1, PRMT5, STX18, NRDE2, PSMD13, CDC5L, RARS1, HNRNPH1, WDR1, SLC35B1, ARCN1, PLRG1, SNAPC5, POLR2I,
TPR, HINFP, CRCP, ARMC7, SON, BMS1, DHX9, PSMD7, NBAS, CHAF1A, CDC42, BUD23, NSMCE4A, MTOR, EIF2B4, CDC6, RPS13, RPL4, MBTPS2, ATP6V1D, EIF2S1, HAUS5, RPL23A, SNAPC2, RFC3,
PSMD11, TFIP11, EIF3D, PWP1, THAP1, VIRMA, U2SURP, GTF3C5, DNMT1, GABPB1, NELFCD, DSN1, PMF1-BGLAP, ATP6V1G1, H2BC4, POLA2, EMC7, RPP30, RPL27, CCT7, MTREX, CCNA2, POLD2, SRCAP, WDR3,
NUP35, GTF2H2C, RPLP0, TOP1, VPS25, HAUS4, OSGEP, OGT, TUBGCP2, UBE2L3, PSMD4, WDR70, CEBPZ, TOMM40, ATXN10, HCFC1, LIN9, RBBP8, NHP2, UTP15, FBXO5, NRBP1, SRSF11, SF3A1, NOL9,
WDR82, ATP6V1H, MED14, NAA20, RPL26, ERCC2, RNF113A, ANAPC2, IPO13, NUDC, ELOB, POLR1E, POP1, RABL2A, PSMD3, SNRPB, CDC45, GET1, TOPBP1, COX17, SRSF10, CDK11A, EIF3J, THOC7, RFC2,
GARS1, NUP133, RPP14, TIMM13, XRCC5, LGALS9, MCM6, TP53RK, CLASRP, TUBA1C, YAE1, EXOSC2, PDRG1, CMPK1, TYRO3, SUMO2, SNAPC1, URI1, KRTAP4-11, SHQ1, TINF2, ELAC2, BUB3, MCM4, DDX49,
ABT1, POLE2, KANSL2, UBA1, ELP1, EIF1AX, LIN52, KDM8, TRAPPC11, USPL1, CWC22, PDCD7, MT1E, DDX41, USP10, SSRP1, POTEM, AGAP7P, SYMPK, WDR7, ENY2, WARS1, GPKOW, RAMAC, EEF1B2,
EXOSC7, EIF2S2, SRRT, PMF1, C12orf75, POP7, ATP6AP2, RNGTT, NSMCE3, GRWD1, RMI1, OTUD5, NUP62, CLSPN, ILF2, RPL28, UQCRQ, RPS2, DHX8, GTF3C1, THOC1, PSMA4, POLR3K, GEMIN5, ORC4,
SLC9B1, SYS1, INTS8, PNN, DCTN5, SMG5, RNF20, COPG1, MSTO1, SGO1, NELFB, NOC2L, GTF3C2, DHX16, ACTB, ACLY, SYVN1, FNTB, MED30, PSMG3, EIF3CL, SNRNP70, DHFR2, WDR43, TSR2,
CSNK1A1, ZNF407, CDC73, ATP2A2, CDC26, NUCLEOLIN, CPSF1, SRPRA, MAD2L2, PNPT1, ELOC, RPS6, KRTAP5-6, KRTAP5-11, AMD1, MTBP, AATF, THOC3, FSAF1, PSMD2, GTF2H2, DYNC1H1, COPE, POLR2E, UBB,
PGAM4, PAK1IP1, H2BC13, UBA2, SMS, TXN, MAX, MED29, INTS7, RAE1, C19orf53, PABPC1, SPRTN, NFYB, POP4, TTK, GRB2, EIF5A, LETM1, MMS22L, ELP4, RFC4, FCF1, FEN1, ELP2,
NAA10, TAF1C, MASTL, KRTAP9-4, ISY1-RAB43, UBR4, PPP2R1A, HAUS2, RFT1, TCOF1, RIC1, DHPS, ORC1, ZRSR2, PSMB6, TERF1, BCLAF1, NUFIP1, AFG2B, DCTN2, NOM1, RNF4, GYPE, UBE2D3, MRPS22,
TIMM10, YEATS4, GEMIN8, RBM25, NDOR1, SNRNP35, PSMC2, PYROXD1, UTP11, PRPF40A, MIX23, BUD31, PISD, MBTPS1, PRPF18, SAMM50, MYBBP1A, MPHOSPH10, POMP, PTTG1, PNISR, RBMX2, EXOSC3, ELOF1, SRBD1,
OIP5, GTF3C4, RPL35, EIF4A1, MRPL36, TRAPPC1, AIFM1, RAB6A, UBA6, SSX2, CLNS1A, CACTIN, GTF2A1, ERCC6L, ACTR3, SSB, CCT5, TUBGCP5, TAFAZZIN, POLR2M, RPF1, ANAPC5, H2BC11, BRF1, MED22,
EXOC3, FKBP1A, IFITM3, THOC5, GTF2H4, PTPN11, SMARCE1, NUBP2, TRIM49D1, DDX20, NOP9, RIOK1, DGCR8, LTV1, SFPQ, SLC25A38, CPSF6, NOP14, GOSR2, COX20, CTPS1, NUP107, PGD, UTP23, AGL,
ATP6V0B, SRP9, LSM6, CCNH, LCE1A, PPAT, RIOK2, BCAS2, LCE1F, MCM3, ARGLU1, GEMIN7, TBCA, RASA4, TRAPPC2, TEX10, METTL14, LSG1, HAUS7, DSCR4, TIMELESS, RPL35A, NAA25, NELFA, PELO,
POTEI, TFRC, SAP18, TMED10, HNRNPC, HNRNPF, AAMP, SPCS2, CSTF3, KRTAP21-1, H2AC6, SUMO1, RBM8A, EXOSC4, PTDSS1, HIGD2A, UBAP1, AIRIM, DSTN, PPP1CB, GTF2H1, RAC1, MCRS1, HEPN1, INTS3,
B3GALNT1, ARPP19, CTU1, RPN1, PRR13, TOMM20, SMC1A, BNIP1, TXNRD1, MAU2, POLA1, BRD4, DNAJC9, SMNDC1, RPAP3, PRPF6, TLK2, RPN2, DDX11, ZNG1A, CSNK2B, CENPI, NDUFB9, NUP50, CAB39,
UBE2V1, TAF1, FBXW11, LDHA, VDAC2, NOL6, DBF4, ABCF1, HTATSF1, INCENP, GTF3A, EIF5B, ZNF335, NOTCH2NLA, TRRAP, COG3, NUP54, GPN3, RAD17, RTEL1, SLC4A7, OPA1, SNAPC4, NOL7, TBP,
MCM10, NLE1, CIAPIN1, HMGA1, CRLS1, TMEM183A, SNRNP40, PTMS, TAF1A, DDX21, GNL2, PHAX, SMC2, SETD1A, NOL12, TRAPPC5, FAM32A, GET4, PDCD2, KRTAP19-6, WDR25, RPL26L1, IARS1, CDK6, TIPIN,
DNAJC17, MED12, YWHAZ, BOLA3, DDX55, CDIPT, MRPS21, ARPC4, SCGB1C1, HNRNPU, TUBGCP3, INS, H2BC12, POLR1H, HAUS8, LAMTOR3, ZCCHC7, XAGE3, LCE2C, RABGGTA, GEMIN6, POLD3, DEFB4A, ISG20L2, FNTA,
DNAJB6, ALYREF, POLR1A, RPP40, ESCO2, URM1, RPE, SUGP1, KRTAP10-3, LCE2B, PFDN6, DCTN3, PPP1R11, EIF5, BIRC2, RPS18, PRAC1, PPP1R10, PCNA, RPL24, ZCCHC9, ASCC3, ZNG1C, CAP1, EEF2KMT,
CTNNBL1, WBP11, WBP1, PIGL, ATP5F1D, RRP15, MRPL10, UTP14A, OTOP1, NRBF2, POLRMT, URB1, NGDN, CHMP3, USP8, VPS13D, CAND1, FAM25A, ZNF141, ARPC2, SRPRB, NPLOC4, NFE2L3, WDR5, ZNF285,
HARS1, GEMIN2, DNAJC8, NDUFAB1, ECT2, THG1L, TIMM44, BANP, TAF10, LEMD2, SKA2, POLR3E, UTP18, HYOU1, TRAIP, SYF2, NCKAP5L, WDR36, TELO2, THAP11, NUP214, COG7, MAP1LC3B, SRP72, HDAC3,
EIF3E, UBA3, UBE2H, RAD21, SHLD1, SKP1, TRIM49, DENR, RBM48, POLR1G, SUCLA2, IK, FCHO2, MAEA, HNRNPM, EXTL2, PFN1, SEM1, CRCT1, YWHAE, H2BC6, MT1A, ADAT3, NDC80, PSMC1,
MED17, BTBD7, EDF1, SLBP, CTAG1B, CIRSR, MRPS18C, BTAF1, FANCI, TMA16, SMG7, DHX36, ATP6AP1, XPOT, DAP3, SDHC, SMARCA5, MRPS18A, WDR73, RPS27A, DDX46, EXOC1, IDI1, RBM19, ZNF207,
CEND1, RPS10, MRPS34, MTPAP, ELP5, TIMM22, TNPO1, AK6, SKA1, ST3GAL1, ICE1, EXOSC5, CACYBP, TGS1, BUB1B, PKM, TTC4, SMG1, AP3S1, MED24, LIN28A, METAP2, GGTLC1, SMC3, RPTOR,
EIF3M, ARL4A, SBNO1, MRPL49, ACTR1A, IARS2, PPP1R14B, TAF13, BACC1, MRPL35, DDX27, PIGC, CYB5B, ELP3, UBE2C, LCE2D, SPDYE1, ZNF85, PPP4R2, COX19, CCDC181, MRGBP, NAE1, MCPH1, HSPD1,
NPAT, COIL, RTCB, EDDM3B, PIGY, DDX23, UCHL5, MED18, KRTAP12-4, MRPL50, UBE2NL, SRP14, NCAPG2, VCF2, EGFR, RRP36, USP17L5, RAP1B, TMEM242, DDX24, ATP5MG, CRIPTO, HSP90B1, MATR3, H2BC15,
PDPK1, SLC39A7, MED7, SVBP, IGLON5, COPS7A, RAB18, RNPS1, BNIP3, BAK1, INO80, SLC7A6OS, CUL3, BTF3L4, TIMM29, SSX1, PDSS1, AHCTF1, ABHD17A, ZNF730, PPP1R2, PELP1, PSMD1, ADSS2, CCDC59,
THAP5, MPHOSPH8, MRPS14, PRIM1, NOPCHAP1, DIS3, PIK3C3, MSH2, COX7B, EIF4E, GEMIN4, ZNF492, TMA7, PARL, SHLD2, VTI1B, KANSL3, AP1S2, CDC40, PPP1CA, NPHS2, SPRR1B, TSEN54, TRAM1L1, PFDN1,
GTF3C3, TRPM7, AZI2, MIS18BP1, NCAPH2, HMGB3, CIAO1, SLC25A5, METTL16, SASS6, EIF1AD, TUBGCP6, NKAP, ESS2, SUGT1, RAB1A, DERL1, GFER, PITRM1, COG6, CDCA5, POTEE, EIF5AL1, FDPS, ZBTB17,
HIKESHI, RPL39L, ZNF236, PAPOLA, BCCIP, GPR61, NOP53, HGS, KRTAP5-8, PSG2, SUPT4H1, C6orf89, CCDC144A, AARS2, DDX39B, USP37, ING3, RPL10, EIF4H, MRPL11, AKR1B15, RBMXL1, IPO9, VHL, COA5,
PABPN1, HBS1L, IMMT, VDAC1, UFC1, EIF4E2, ORC3, CMC1, TAF7, FXN, DEXI, TNPO3, TIPARP, SNRPB2, ZNF431, PIN4, ALG13, TMEM126B, TTI2, PPP1R15B, KATNB1, CTU2, MRPS12, NMT1, MAD2L1BP,
MTRF1L, PHF5A, ANAPC11, SEC61A1, TAF12, NOP10, KRTAP4-7, H2AJ, PCYOX1, STN1, BRI3, KNTC1, MED21, MMGT1, PRP4K, H2AC12, PPIL1, EWSR1, TMEM258, DNAAF10, ACTR8, SEC61B, KIF4A, AP3M1, SEC63,
BIRC6, RPRD1B, DDX52, HSPA5, GAR1, GNB1L, ATP5PD, UQCRH, STIL, RNPC3, ARHGEF7, RLIM, NFATC2IP, H3C11, FAHD2B, PAIP2

Screen: Cell-essential genes in PCI-04B
Genes with a Scaled Bayesian Factor (BF) greater than 0 were identified as fitness genes (hits) for this cell line in this CRISPR screen. The modified BAGEL analysis computed gene-level BFs by the sgRNAs by averaging them instead of summing them. A 5% FDR threshold was used.
Cells: PCI-04B (Cancer Cell Line)
Setup: Timecourse, 14 Days
Phenotype: cell proliferation
